Salicylic-Acid
Homo sapiens, Enrichr library LINCS L1000 Chem Pert Consensus Sigs

Set type: genes differentially expressed after treatment with a drug or compound
Resource: https://maayanlab.cloud/sigcom-lincs/#/Download

Up-regulated or higher (248):
ACAA1, ACOT7, ADD3, ADGRF5, ADGRL2, ADIRF, AGK, AGPAT5, AKT3, ALCAM, ALDH7A1, ALG8, ANO1, APBB2, AREG, ATG3, AUTS2, AZGP1, BHLHE41, C2CD2, C2CD5, C7, CAMK2N1, CASP1, CAVIN1,
CCDC47, CCL18, CCNA1, CCNB1, CD177, CD36, CD9, CDH5, CHEK2, CHN1, CHPT1, CIAPIN1, CLCA2, CLDN10, CLNS1A, COL14A1, COL1A2, COL5A2, COL6A3, COLEC11, COQ8A, CRYBG1, CSE1L, CSNK1E, CTSK,
CXADR, CXCL14, CXCL8, CYP2A6, DCBLD2, DDX42, DEFA4, DHRS2, DLD, DNASE1L3, DPP4, DTL, EAPP, ECHDC2, EDNRA, EGFL6, ELL2, EML4, ENC1, EPAS1, EPCAM, ERAP2, ESRP1, EXOSC5, FABP4,
FABP5, FAM174B, FBP1, FCN3, FGFR3, FGFR4, FKBP5, FMO1, FMO3, FOXG1, FOXJ3, FSD1, FSTL1, G0S2, GADD45G, GFOD1, GINS2, GLDC, GLUL, GNE, GPER1, GPR37, GPX2, GSPT2, GSTZ1,
GUCY1A1, GYPC, GZMB, HBB, HLF, HMGB3, HOPX, IDH2, IFI27, IGF1, IGFBP2, IGFBP4, IKBKE, ITIH5, JPT2, KDM5A, KIF15, KLF2, KLF6, KLK11, KLK6, KRT18, KRT19, KRT7, LAD1,
LAMP3, LAMP5, LDB2, LEFTY1, LPXN, LUC7L2, MAL, MAPK13, MARCKS, MAST2, MCOLN1, ME3, MELK, MEX3D, MMP3, MSL1, MT1E, MTUS1, MYBPC1, MYCL, MYO1B, NARS2, NAT1, NCAPD3, NDC1,
NLRP2, NPRL2, NR2F1, NR2F2, NUSAP1, OAT, P2RX5, PAEP, PAK1, PAK4, PALMD, PBK, PBX1, PDPN, PIN1, PLEKHA1, PLPP1, PLS3, PLXNA1, PLXNC1, POLE2, POLR1C, PON2, PON3, POSTN,
PRC1, PRF1, PRNP, PSAT1, PSMD10, PTGER4, RAMP3, RAPGEF5, RBMS1, RFTN1, RNASET2, RRM1, RRM2, RUNX3, S100A2, SATB1, SCNN1A, SDC1, SEC14L1, SELENBP1, SELENOP, SEMA3C, SERHL2, SERPINB5, SESN1,
SGCB, SHC1, SIK1, SLC10A1, SLC22A1, SLC2A10, SLC6A8, SMARCE1, SMYD2, SNCA, SOX4, SPON2, SPP1, SPRED2, SPRY4, SPSB1, SPSB3, SRPK1, STC1, SYT1, TACSTD2, TARBP1, TCN1, TDO2, TDP1,
TES, TFAP2C, TGFBR2, TMEM100, TMEM14A, TOMM20, TOX, TOX3, TPD52, TSPAN8, TSPYL5, TUBB2A, UBE2E3, UBE2H, UBE2J1, UBE3B, UCHL5, XPO7, ZBTB38, ZNF185, ZNF395, ZNF586, ZW10

Down-regulated or lower (244):
ABL1, ACKR3, ACOT9, AHR, ALOX5, ANKRD10, ANKRD27, ARHGAP26, ATF3, ATP2B1, ATP6V0E1, ATP6V1D, BLVRB, BMP2, BZW2, CAMSAP2, CCDC86, CCDC92, CCL2, CCL20, CCL8, CCNG2, CD14, CD37, CD52,
CDK14, CDK2AP2, CEBPG, CFD, CGRRF1, CHD7, CHIC2, CHP1, CKB, CLEC11A, CLGN, COCH, COMP, CRLF1, CRYAB, CTSZ, CXCL10, CXCL11, CXCL2, CXCL3, CYP11A1, CYP1B1, CYTL1, DDIT4, DENND5A,
DMBT1, DNAJC12, DNAJC6, DRAM1, ECM1, EHD1, EIF2S3, ELF1, EMP3, EPHA3, ESR1, EXT1, FADS1, FAM117A, FCGBP, FCGR2A, FGL2, FNDC3A, FOLR1, FST, FTH1, FXYD5, FZD2, GADD45A, GALNT12,
GALNT7, GMPS, GNAS, GNG11, GPRC5B, GPX3, GRAMD1B, GRN, GSDME, GSTM3, HHEX, HIPK1, HMGCR, HMGCS1, HMGN3, HMOX1, HNRNPH1, HOOK2, HOXC6, HS3ST1, HSPB7, HTRA1, IER5, IFI35, IFI44L,
IFITM1, IFITM3, IL4R, IL7, INHBA, INSIG1, IRS2, ITGAV, JUNB, JUND, KCNS3, LAMC2, LCN2, LSM2, MANBA, MATN2, MCTP1, ME1, MLF1, MMP7, MSN, MSX1, MTCL1, MYL12B, NAV2,
NBEA, NEDD9, NPC2, NPIPB3, NPTX2, NR0B1, NR3C1, OSR2, P4HB, PALM, PAX6, PBXIP1, PCGF2, PCOLCE2, PCP4, PDGFC, PFDN4, PGRMC2, PHGDH, PHLDA2, PHYH, PIR, PLA2G4A, PLCXD1, PLEKHF2,
PLK1, PLK2, PLOD2, PLPPR1, POLG2, POLR2I, PPP2R3C, PRKCB, PRKCI, PRSS8, PTK2B, PTPN13, PTPRE, QPCT, QSOX1, RAMP1, RASSF4, REEP1, REG1A, RELN, RGL1, RNF19B, RNF6, RPS27L, RRAGD,
RTN3, SAMSN1, SCGB2A1, SERPINA3, SERPINB1, SERPINB2, SI, SKAP2, SLC19A2, SLC1A3, SLC25A1, SLC2A6, SLC7A5, SLCO4A1, SLPI, SMARCD3, SOD2, SOX9, SPR, SPTAN1, SQLE, SRC, SSR3, STAP2, STK26,
TAX1BP3, TBL1X, TCIM, TENT5A, TESC, TFPI, TGFA, TGFB1, TGFBI, THBS1, TIAM1, TIMM22, TIMP3, TLK2, TLN1, TM4SF20, TMED7, TNF, TNFAIP8, TNFRSF21, TNFSF9, TPD52L2, TRAPPC3, TRAPPC6A, TRIB3,
TRIM16, TSC22D2, TSPAN4, TVP23B, TXNIP, UBA1, UBL3, UFM1, UGCG, VCAN, VDR, VPS13C, WFDC2, WIF1, WLS, YTHDF1, ZFP36L1, ZMIZ1, ZNF117
